Organism: Homo sapiens
Source: Harmonizome dataset Carcinogenome Chemical Perturbation Carcinogenicity Signatures
Set type: small molecule perturbation
Association: gene-small molecule perturbation associations by differential expression of gene following small molecule perturbation
Measurement: gene expression by L1000 assay

Increased expression (46):
MYLK, CBR3, ADRB2, MOK, MLLT11, E2F2, LCN2, INPP4B, P4HTM, EPHB2, RELB, RPP38, ZFP36, PLSCR1, MTERF3, RAB11FIP2, NOTCH1, KLHL9, RXYLT1, EVL, ACTG2, HLA-DMA, LOC122526780, E2F5, RRS1,
DIPK1A, DCUN1D4, KCNK1, NANOS3, RAB21, PRR15L, RPS6KA1, COX6A2, TAC4, TCTA, LPAR2, COPS7A, C1QTNF3, SDC3, TSPAN6, SHB, LCN1, EPHB3, ZFC3H1, ZNHIT6, NFATC4

Decreased expression (37):
IARS2, CCNB2, SLC5A6, DHRS7, SLC7A5, NT5DC2, HERPUD1, CDKN1B, PKIG, CASP7, PRPF4, EGF, LDHD, SLC35F2, TLR4, ATP6V1D, MAPK13, GNAS, LSM5, YME1L1, ZMIZ1, ICAM3, TM9SF3, FIS1, EIF5,
TCEAL4, CNIH4, PAX6, SLC4A1AP, SLC2A14, RGS2, PDZD2, FOS, SMPDL3A, ATP1B3, USP6NL, NVL

Set: CRCGN009_HEPG2_24H:F08
DMSO perturbation at 24 h in HEPG2 (Carcinogenome)
